NVP-BHG712_C-33 A
Homo sapiens, Harmonizome dataset Tahoe Therapeutics Tahoe 100M Perturbation Atlas

NVP-BHG712 perturbation in C-33 A cell line (Tahoe Therapeutics)

Set type: drug perturbation
Association: gene-drug perturbation associations by differential expression of gene following drug perturbation
Measurement: gene expression by RNA-seq

Increased expression (100):
- GAPDH (glyceraldehyde-3-phosphate dehydrogenase)
- EEF2 (eukaryotic translation elongation factor 2)
- LOC112694756 (uncharaterized LOC112694756)
- HSP90AA1 (heat shock protein 90 alpha family class A member 1)
- RPS4X (ribosomal protein S4 X-linked)
- HSP90AB1 (heat shock protein 90 alpha family class B member 1)
- PABPC1 (poly(A) binding protein cytoplasmic 1)
- HNRNPA2B1 (heterogeneous nuclear ribonucleoprotein A2/B1)
- CTNNA3 (catenin alpha 3)
- ERBB4 (erb-b2 receptor tyrosine kinase 4)
- SLIT2 (slit guidance ligand 2)
- ERO1A (endoplasmic reticulum oxidoreductase 1 alpha)
- HSPA8 (heat shock protein family A (Hsp70) member 8)
- IFI6 (interferon alpha inducible protein 6)
- USP9X (ubiquitin specific peptidase 9 X-linked)
- LDHA (lactate dehydrogenase A)
- TUBB (tubulin beta class I)
- HSPD1 (heat shock protein family D (Hsp60) member 1)
- RERE (arginine-glutamic acid dipeptide repeats)
- GNPDA1 (glucosamine-6-phosphate deaminase 1)
- PRKDC (protein kinase, DNA-activated, catalytic subunit)
- RIGI (RNA sensor RIG-I)
- FLNA (filamin A)
- GNB1 (G protein subunit beta 1)
- IMMP2L (inner mitochondrial membrane peptidase subunit 2)
- DENND1A (DENN domain containing 1A)
- ARIH1 (ariadne RBR E3 ubiquitin protein ligase 1)
- ZNF608 (zinc finger protein 608)
- ACTG1 (actin gamma 1)
- ATP11A (ATPase phospholipid transporting 11A)
- ARHGAP32 (Rho GTPase activating protein 32)
- HNRNPH1 (heterogeneous nuclear ribonucleoprotein H1)
- KPNB1 (karyopherin subunit beta 1)
- ISG15 (ISG15 ubiquitin like modifier)
- CTBP2 (C-terminal binding protein 2)
- ADGRG6 (adhesion G protein-coupled receptor G6)
- RPLP0 (ribosomal protein lateral stalk subunit P0)
- RPL3 (ribosomal protein L3)
- CNOT1 (CCR4-NOT transcription complex subunit 1)
- HNRNPA1 (heterogeneous nuclear ribonucleoprotein A1)
- RPLP1 (ribosomal protein lateral stalk subunit P1)
- EHMT1 (euchromatic histone lysine methyltransferase 1)
- EIF2S3 (eukaryotic translation initiation factor 2 subunit gamma)
- EIF4G3 (eukaryotic translation initiation factor 4 gamma 3)
- HELZ2 (helicase with zinc finger 2)
- OSBPL10 (oxysterol binding protein like 10)
- HDLBP (high density lipoprotein binding protein)
- CENPF (centromere protein F)
- HUWE1 (HECT, UBA and WWE domain containing E3 ubiquitin protein ligase 1)
- HSP90B1 (heat shock protein 90 beta family member 1)
- TMSB10 (thymosin beta 10)
- RPLP2 (ribosomal protein lateral stalk subunit P2)
- GNAS (GNAS complex locus)
- CRK (CRK proto-oncogene, adaptor protein)
- TPI1 (triosephosphate isomerase 1)
- WLS (Wnt ligand secretion mediator)
- EIF4G2 (eukaryotic translation initiation factor 4 gamma 2)
- SLC6A6 (solute carrier family 6 member 6)
- RRM2 (ribonucleotide reductase regulatory subunit M2)
- RPS21 (ribosomal protein S21)
- CANX (calnexin)
- RHOA (ras homolog family member A)
- RNF213 (ring finger protein 213)
- COL5A2 (collagen type V alpha 2 chain)
- XRCC5 (X-ray repair cross complementing 5)
- SCD (stearoyl-CoA desaturase)
- SMG1 (SMG1 nonsense mediated mRNA decay associated PI3K related kinase)
- ENO1 (enolase 1)
- TOX (thymocyte selection associated high mobility group box)
- YBX1 (Y-box binding protein 1)
- CNN2 (calponin 2)
- EXOC4 (exocyst complex component 4)
- PTGES3 (prostaglandin E synthase 3)
- NFAT5 (nuclear factor of activated T cells 5)
- SKI (SKI proto-oncogene)
- TRIP12 (thyroid hormone receptor interactor 12)
- DEK (DEK proto-oncogene)
- DNAJC5 (DnaJ heat shock protein family (Hsp40) member C5)
- HNRNPR (heterogeneous nuclear ribonucleoprotein R)
- BLTP2 (bridge-like lipid transfer protein family member 2)
- TNRC18 (trinucleotide repeat containing 18)
- RPL19 (ribosomal protein L19)
- CREBBP (CREB binding lysine acetyltransferase)
- EIF4H (eukaryotic translation initiation factor 4H)
- UBAP2 (ubiquitin associated protein 2)
- AGO2 (argonaute RISC catalytic component 2)
- ACIN1 (apoptotic chromatin condensation inducer 1)
- RPS11 (ribosomal protein S11)
- HNRNPD (heterogeneous nuclear ribonucleoprotein D)
- HNRNPC (heterogeneous nuclear ribonucleoprotein C)
- RPL23 (ribosomal protein L23)
- GJA1 (gap junction protein alpha 1)
- RNASE12 (ribonuclease A family member 12 (inactive))
- UBA1 (ubiquitin like modifier activating enzyme 1)
- EEF1A1 (eukaryotic translation elongation factor 1 alpha 1)
- CUX1 (cut like homeobox 1)
- RPS16 (ribosomal protein S16)
- ANP32E (acidic nuclear phosphoprotein 32 family member E)
- MTHFD1L (methylenetetrahydrofolate dehydrogenase (NADP+ dependent) 1 like)
- TENM3 (teneurin transmembrane protein 3)

Decreased expression (100):
- NPAS3 (neuronal PAS domain protein 3)
- CADM2 (cell adhesion molecule 2)
- ZNF292 (zinc finger protein 292)
- NFIA (nuclear factor I A)
- RBPJ (recombination signal binding protein for immunoglobulin kappa J region)
- NR2F1 (nuclear receptor subfamily 2 group F member 1)
- NKTR (natural killer cell triggering receptor)
- GRID2 (glutamate ionotropic receptor delta type subunit 2)
- KTN1 (kinectin 1)
- FNBP1L (formin binding protein 1 like)
- MAML3 (mastermind like transcriptional coactivator 3)
- MAP3K14 (mitogen-activated protein kinase kinase kinase 14)
- SLF1 (SMC5/6 complex localization factor 1)
- NUP58 (nucleoporin 58)
- TAF1D (TATA-box binding protein associated factor, RNA polymerase I subunit D)
- DST (dystonin)
- STAT1 (signal transducer and activator of transcription 1)
- P4HA1 (prolyl 4-hydroxylase subunit alpha 1)
- MIMS1 (mitochondrial inner membrane structural 1)
- BTAF1 (B-TFIID TATA-box binding protein associated factor 1)
- PRKRIP1 (PRKR interacting protein 1)
- KDM3A (lysine demethylase 3A)
- WSB1 (WD repeat and SOCS box containing 1)
- TTC3 (tetratricopeptide repeat domain 3)
- ARB2A (ARB2 cotranscriptional regulator A)
- EGLN1 (egl-9 family hypoxia inducible factor 1)
- SETD5 (SET domain containing 5)
- BCKDHB (branched chain keto acid dehydrogenase E1 subunit beta)
- GOLGA4 (golgin A4)
- CEP95 (centrosomal protein 95)
- RTN4 (reticulon 4)
- UBE2E2 (ubiquitin conjugating enzyme E2 E2)
- ELF2 (E74 like ETS transcription factor 2)
- PNISR (PNN interacting serine and arginine rich protein)
- ASCC3 (activating signal cointegrator 1 complex subunit 3)
- ANKRD12 (ankyrin repeat domain 12)
- DNAJC1 (DnaJ heat shock protein family (Hsp40) member C1)
- CCNL1 (cyclin L1)
- LUC7L3 (LUC7 like 3 pre-mRNA splicing factor)
- QKI (QKI, KH domain containing RNA binding)
- ANKRD36 (ankyrin repeat domain 36)
- PDK3 (pyruvate dehydrogenase kinase 3)
- MAP3K2 (mitogen-activated protein kinase kinase kinase 2)
- HELZ (helicase with zinc finger)
- ZSWIM5 (zinc finger SWIM-type containing 5)
- PPP2R5E (protein phosphatase 2 regulatory subunit B'epsilon)
- SYNE2 (spectrin repeat containing nuclear envelope protein 2)
- KIF13A (kinesin family member 13A)
- SBF2 (SET binding factor 2)
- VGLL4 (vestigial like family member 4)
- SCAF11 (SR-related CTD associated factor 11)
- MYO9A (myosin IXA)
- AP3B1 (adaptor related protein complex 3 subunit beta 1)
- RLF (RLF zinc finger)
- ARFGEF3 (ARFGEF family member 3)
- H1-0 (H1.0 linker histone)
- SSBP2 (single stranded DNA binding protein 2)
- EFNA5 (ephrin A5)
- NOP58 (NOP58 ribonucleoprotein)
- TET2 (tet methylcytosine dioxygenase 2)
- KMT2C (lysine methyltransferase 2C)
- MIER1 (MIER1 transcriptional regulator)
- ZNF326 (zinc finger protein 326)
- MAP4K5 (mitogen-activated protein kinase kinase kinase kinase 5)
- PHLPP1 (PH domain and leucine rich repeat protein phosphatase 1)
- EPC1 (enhancer of polycomb 1)
- UBE2D3 (ubiquitin conjugating enzyme E2 D3)
- TPD52 (tumor protein D52)
- RPS12 (ribosomal protein S12)
- CAMTA1 (calmodulin binding transcription activator 1)
- MXI1 (MAX interactor 1, dimerization protein)
- INSIG2 (insulin induced gene 2)
- SEC63 (SEC63 protein translocation regulator)
- PDS5B (PDS5 cohesin associated factor B)
- EXT1 (exostosin glycosyltransferase 1)
- PRELID2 (PRELI domain containing 2)
- MATR3 (matrin 3)
- RPS2 (ribosomal protein S2)
- ARHGAP5 (Rho GTPase activating protein 5)
- MYO6 (myosin VI)
- TANC2 (tetratricopeptide repeat, ankyrin repeat and coiled-coil containing 2)
- ARID2 (AT-rich interaction domain 2)
- BRWD3 (bromodomain and WD repeat domain containing 3)
- FBXO11 (F-box protein 11)
- NGLY1 (N-glycanase 1)
- NEK7 (NIMA related kinase 7)
- GPHN (gephyrin)
- MINDY2 (MINDY lysine 48 deubiquitinase 2)
- CASK (calcium/calmodulin dependent serine protein kinase)
- SEPTIN7 (septin 7)
- SLC25A3 (solute carrier family 25 member 3)
- ZMYM2 (zinc finger MYM-type containing 2)
- MAP1LC3B (microtubule associated protein 1 light chain 3 beta)
- NCOR1 (nuclear receptor corepressor 1)
- SEMA3D (semaphorin 3D)
- PPP1CB (protein phosphatase 1 catalytic subunit beta)
- ZC3H12B (zinc finger CCCH-type containing 12B)
- ZMYND8 (zinc finger MYND-type containing 8)
- MYO1D (myosin ID)
- SMYD3 (SET and MYND domain containing 3)
